# AT-CSC-18

Organism: Homo sapiens
Source: Enrichr library LINCS L1000 Chem Pert Consensus Sigs
Set type: genes differentially expressed after treatment with a drug or compound
Resource: https://maayanlab.cloud/sigcom-lincs/#/Download

Up-regulated or higher (239):
RCN2, PSMB8, ESR1, DUSP7, BTBD3, ITGA6, MSL1, TMEM176B, EPHA2, ADA2, MYC, FRZB, MEIS1, EEF1E1, PCK2, ANK2, MED1, PEG10, BICC1, S100A2, CHAC1, FLRT3, PSAT1, LMO2, CXCL1,
ZNF185, VLDLR, FPGS, ITGA3, ELK3, ABLIM1, GULP1, OLFML2A, DUOX2, IMP3, NETO2, CDC20, REXO2, LXN, EDNRA, CDH6, DDIT4, FAM216A, ACAT1, NVL, NOX4, MRPL15, ROBO1, GUCY1A1, NUP85,
OXR1, CCN2, ZBTB20, LIF, LIPT1, E2F5, EHBP1, SMAD1, NR2F2, MARCKS, TMEM43, TNFRSF11B, RAB3GAP1, STK39, SORBS3, PLXNC1, CEACAM5, PHGDH, ECM1, THBS2, ALDH1A1, CDC42EP3, PRMT3, EIF4EBP1, CREB1,
ZNF22, IGF1, CBS, SLC6A15, LRRC17, IFIT5, NPY, TMEM176A, TIMM9, SCNN1A, COA3, INHBB, ERBB2, DACH1, TSPAN12, CXCL10, MOXD1, TAC1, ADGRF5, MAP7, CLGN, LYPLA1, ETS2, PRMT1, ARMCX2,
KRT10, FBL, SNAPC5, TM4SF1, CAMKK2, ADGRE5, CD200, THBS1, CXCL2, CD34, MTX2, SLC38A1, TRIM14, ABCE1, NPM3, CTDSPL, TXNDC9, BET1, GIMAP6, SLITRK5, SPG11, KRCC1, CHD9, AP2B1, TIMM13,
L1TD1, LSM7, NRIP1, ASNS, CLIC5, KHDRBS3, DNAJC12, PUS7, SDC1, PROM1, ID1, LYRM4, KRR1, LSM5, KRT6A, AHNAK2, FAM3C, SMAD2, SLC7A1, SLCO1B3, TMEM260, BOP1, IL1B, KCNS3, AKAP1,
MET, TRIM22, CEMIP, GNAS, DCPH1, ZFAND1, TRIB3, CXCL12, ZBED5, TCF12, NIT2, FRMD4B, GNAI1, ISOC2, POLR2I, AASDHPPT, ATP5MC2, MLH1, PFAS, HNRNPA1, SOX11, TSPAN6, CTSC, NFIB, PRMT5,
RXYLT1, CAST, MAGI2, PLAT, CASD1, SPATS2L, IDO1, SHMT2, DLC1, AKR1C3, ICE2, MGLL, BASP1, CPE, CILP, IFRD2, MICALL1, SYNJ2, ESD, TMEM106B, KRT6B, TFPI2, OSBPL10, BAG1, ZNF302,
PRUNE2, FASTKD3, KRT7, GBP1, SLC35G2, SGCE, EXOSC8, PLXNA2, LAMB1, CXCL9, SEMA3C, PCSK1, MECOM, XPOT, LY75, PDLIM2, NT5E, LAMP3, CIAO3, RGS5, FBN2, CCL19, SEL1L3, SPAG16, PSIP1,
CXCL14, PMS1, ZBTB38, MYO5C, PAN2, MRPL12, SPRR1B, TSEN2, CRBN, TRAF5, IMPDH2, ZNF146, TBC1D16, CAD

Down-regulated or lower (246):
ABCC1, ABCC4, ABCD3, ABCG2, ABHD4, ADA, ADH5, ADIPOR2, AHSG, ALDOC, ALOX5AP, ANPEP, APOA1, APOA2, APOB, APOC2, APOE, ARG1, ATF3, ATP6V0E1, ATP6V1D, AZGP1, BAG3, BCAP31, BIK,
BPGM, BTG2, C2CD2, CA2, CCDC69, CCK, CCNB1, CCR1, CD52, CD83, CD99, CDH1, CES1, CETN2, CFD, CHI3L1, CHI3L2, CKS2, CLEC5A, CLEC7A, CLIC3, CNN1, CNPY3, COL6A1, COL6A2,
COLEC12, CPA3, CPB1, CRABP1, CRISPLD2, CRYAB, CST3, CTSV, CTSZ, CXCL8, CYBA, DLG5, DLK1, DLX2, DNAJA1, DNAJB1, DNAJB2, DNAJB4, DNTT, DSP, EEF1A2, EFHD1, EIF2S3, EIF5A, ENC1,
EPCAM, EPHX1, FAM111A, FAM53C, FBXL12, FCER1G, FCGBP, FN1, FOS, FOSB, FOSL2, FOXO4, FTH1, FUCA1, FZD5, GABARAPL1, GABARAPL2, GADD45B, GATA3, GLA, GLO1, GLRX, GLUL, GNLY, GNS,
GOLT1B, GPR137B, GPR183, GSN, GTF2B, HBB, HBP1, HEPH, HERC5, HERPUD1, HIC2, HMGCR, HMOX1, HSP90AA1, HSPA1A, HSPA6, HSPA8, HSPB8, HSPH1, ID2, IDI1, IFI30, IFI6, IL10RA, INSIG1,
IRS2, ISG15, ITM2C, JMJD6, JOSD1, KCNK1, KIF5C, KRT19, LGALS3, LGMN, LSS, LTF, MAF, MAFB, MAGEB2, MAOB, MAP1LC3B, MAPRE1, MICB, MINK1, MKNK1, MMD, MME, MNDA, MS4A3,
MSMO1, MT1M, MTCH1, MXI1, MYBPC1, NARF, NDRG1, NELL2, NEU1, NKX3-1, NLRP2, NPC1, NPC2, NQO1, NUSAP1, NXF1, OSBPL2, OTULINL, P4HA1, P4HA2, PADI2, PAGE4, PBXIP1, PDE8B, PEG3,
PER1, PFKFB3, PFKL, PGK1, PIR, PLAUR, PLIN2, PLOD1, PPME1, PRDX2, PRKAR2B, PSAP, PTP4A2, QKI, QPRT, RAB11FIP1, RAB29, RASSF2, RGS2, RRM2, S100P, SAMSN1, SAR1A, SAT1, SCD,
SCGB1D2, SCGB2A2, SCUBE2, SERINC3, SERPINA3, SERPINH1, SHOX2, SLC14A1, SLC16A1, SLC1A1, SLC24A3, SLC2A3, SNX10, SNX3, SOD1, SPR, STAR, STK26, STX12, STX3, SULT1A1, SULT1A2, SYNM, TACC1, TBC1D4,
TBPL1, TBX3, TENT5A, TF, TFDP2, TFRC, TGFBR3, TMEM164, TMSB15A, TPM2, TPM4, TPST2, VAMP1, VAMP3, VAMP8, YPEL5, ZBED1, ZBTB16, ZBTB18, ZDHHC7, ZNF394
